# CPC006 RMGI 6H-bms-754807-10.0

Organism: Homo sapiens
Source: Enrichr library LINCS L1000 Chem Pert
Set type: genes differentially expressed after treatment with a drug or compound
Resource: https://clue.io/

Up-regulated or higher (70):
AAGAB, AAK1, ADGRB1, ADH5, ADRB2, AGK, AKAP8, ANXA2P1, ANXA2P2, ATP2C1, BABAM2, BAHD1, BID, BTBD3, CACNB2, CAPNS1, CAPRIN1, CBLB, CCDC81, CCDC92, CCKBR, CCL5, CCNC, CENPN, CGREF1,
CHML, CMPK1, COL1A1, CPNE3, CPS1, CPS1-IT1, CRY2, CSTF1, DDX52, DENR, DHRS12, DICER1, DKK3, DMPK, DMTN, DNAH3, DNTTIP2, DPT, EBP, EDA, EIF4B, ENGASE, FBXL12, FER, FLT1,
FOXG1, FZD1, GAP43, GNAI3, GREM2, HOXB9, KCNK10, LRPAP1, MROH9, OXA1L, PIK3R3, PKP3, PLA2G15, PLXND1, PRSS23, RETREG2, RSU1, STX1A, TACC2, ZBTB35

Down-regulated or lower (62):
NR0B1, BMP15, WASHC3, ABCF2, ZCCHC24, SYNRG, OTOF, RBMS1, DNMT1, SKIC2, PNLIPRP2, ITPR1, NRTN, ITIH4, NRXN2, TANC2, EVL, LINC01565, ACTL7A, MPP3, NRIP3, CPNE3, ADAM22, MBNL1, TM9SF1,
CLCNKB, MSX1, SERPINA6, AHCYL2, FBXO11, RBKS, BRAP, GYG2, KCND3, NRIP2, PPP6R1, APOOL, ZWILCH, CDK17, WFDC8, CST6, GJB3, ATXN10, KCNK5, LHCGR, SHTN1, ZNF443, ALG12, TCF12, H2BC8,
MTERF4, LAMP2, BTD, MAP7, KIF17, RRP1B, NR0B2, RENBP, MLNR, LGR4, SFRP1, ACAA2
